asthma DOID-2841 human GSE27011 sample 567
Homo sapiens, Enrichr library Disease Perturbations from GEO

Study: GSE27011
Set type: genes differentially expressed in disease samples or models against controls
Resource: http://www.ncbi.nlm.nih.gov/geo/

Up-regulated or higher (337):
ABCB1, ACTR3C, ADGRG1, ADSS2, AFDN, AGK, AHI1, AKAP5, AKR1C3, AKT3, ANKMY2, ANKRD20A1, ANKRD20A11P, ANKRD20A12P, ANKRD20A2P, ANKRD20A8P, ANP32A-IT1, APOBEC3H, ARK2C, ARL4C, ATPSCKMT, BMPR1A, BNC2, BPI, C1orf21,
C4BPA, CA4, CAMP, CCL4L1, CD160, CD244, CD247, CEP78, CFD, CHI3L1, CLC, CLK4, CMKLR1, COX7B, CRISP2, CRISP3, CST7, CTSW, CUZD1, CYP1B1, CYTOR, DDX3Y, DEFA3, DEFA4, DIAPH2,
DNASE1L3, DTHD1, EIF1AY, ELOVL6, ENPP4, ENPP5, EOMES, ERMAP, ERMP1, ERVK13-1, ESF1, EXOC6B, FAM133B, FAM169A, FASLG, FAT4, FBN2, FCRL6, FGFBP2, FLJ16734, FLJ32742, FLJ34521, FMN1, FOLR3, FOSL2,
FPGT-TNNI3K, FRA10AC1, GIMAP7, GK5, GLMN, GNLY, GOLGA8J, GOLGA8N, GOLGA8O, GOLM1, GPR141, GPR21, GPR52, GPRIN3, GTF2E2, GUSBP1, GUSBP2, GUSBP3, GZMA, GZMB, GZMH, HAVCR2, HBZ, HENMT1, HLCS,
HOPX, HP, ICA1L, IFNG, IL12RB2, IL18R1, IL1R1, IL2RB, JAKMIP2, KIAA1328, KIF21A, KIR2DL1, KIR2DL2, KIR2DS2, KIR2DS4, KIR2DS5, KIR3DL2, KIR3DS1, KLRA1P, KLRB1, KLRC1, KLRC3, KLRC4, KLRC4-KLRK1, KLRD1,
KLRF1, KLRG1, KLRK1, KRT23, KYNU, LEO1, LGALS2, LGR6, LIN52, LINC00299, LINC01963, LINGO2, LOC100128175, LOC100131131, LOC100131541, LOC100132099, LOC100134868, LOC389834, LOC653080, LONRF3, LPAL2, LPCAT1, LRRC18, LRRC37A, LRRC37A4P,
LTF, MATK, MCTP2, MIR15A, MIR29A, MIR29B2, MIR30E, MIR520B, MIR646HG, MMP8, MMP9, MPHOSPH6, MTRES1, MXRA7, MYBL1, NCALD, NCAM1, NCR1, NEFL, NFXL1, NKG7, NKX3-1, NME8, NMUR1, NQO2,
NRG1, NUBPL, OCLN, OCR1, OLFM4, OLR1, OR2T34, OR52K1, ORM1, OSBPL5, OXSM, PADI4, PARGP1, PCDHA11, PDGFD, PGBD2, PLBD1, PLCB1, PLEKHA1, PLEKHF1, PPIAL4C, PPP1R12B, PRF1, PRKY, PRPF18,
PRSS23, PTBP2, PTCH1, PTGDR, PTTG2, PYHIN1, RAB20, RAB27A, RABL2A, RAC1, RASSF1, RBBP9, RBP7, RGPD1, RGPD6, RGPD8, RGS9, RNU105B, RNU2-1, RNU4-1, RNU4-2, RNU5A-1, RNU5B-1, RORA, RPE,
RPS4Y1, S100A12, S100A4, S100B, S1PR5, SAMD3, SCARNA4, SH2D1A, SH2D1B, SH2D2A, SIGLEC14, SIGLEC16, SLC12A1, SLC36A4, SLC4A4, SLFN13, SMG1, SND1-IT1, SNORA1, SNORA14A, SNORA2A, SNORA38B, SNORA3A, SNORA41, SNORA52,
SNORA57, SNORA6, SNORA61, SNORA62, SNORA74A, SNORA80E, SNORD109A, SNORD115-32, SNORD116-1, SNORD116-21, SNORD116-25, SNORD116-26, SNORD116-29, SNORD116-4, SNORD116-6, SNORD116-8, SNORD13P2, SNORD1C, SNORD29, SNORD47, SNORD56B, SNORD58A, SNORD6, SNORD63, SNORD64,
SNORD74, SNORD82, SNORD94, SNX29P2, SPATA31A1, SPON2, STAT4, SUGT1P3, SUMO1P3, SUMO4, SYNE1, SYNE2, SYTL2, SYTL3, TAF15, TARP, TAS2R13, TAS2R14, TAS2R19, TAS2R20, TAS2R4, TAS2R43, TAS2R46, TAS2R50, TAS2R60,
TBC1D19, TBX21, TGFBR3, TMA7, TMEM144, TPTE2, TRGV5, TRGV7, TRPM6, TSEN54, TSGA10, TTC38, TUBA3E, TXK, TXLNGY, UPF3A, USP9Y, UTY, VCAN, VTRNA1-1, WDPCP, XCL1, XCL2, YPEL1, ZAP70,
ZEB2, ZFAT, ZFP57, ZFY, ZFYVE16, ZNF204P, ZNF354A, ZNF37A, ZNF480, ZNF600, ZNF780A, ZNF780B

Down-regulated or lower (263):
ACTA2, AGAP9, AHR, AKR1E2, ALOX12, ANKRD22, ARL17B, ARSB, ASAP2, BAG6, BEND2, BIN3-IT1, BTNL3, C3, C3AR1, C9orf78, CA6, CABP5, CACHD1, CALHM5, CARD17P, CCDC146, CD180, CD274, CD9,
CDA, CDCA7L, CEACAM1, CFAP45, CLEC4E, CMBL, CMPK2, CMTM8, CNPPD1, CSF1, CSRNP1, CTDSPL, CXCL10, CYP4Z2P, DAB2, DACT1, DAZ2, DDX11L9, DDX60, DENND2C, DHRS9, DHX58, DKFZP434E1119, DNAAF11, DNM3,
DSC2, DUSP6, EFHC1, EFHC2, EGF, EGR1, EGR2, EGR3, EIF2AK2, ELAPOR1, EPCAM, EPPIN, EPS8, EPSTI1, ETV7, FAXDC2, FBP1, FCER2, FCGR1CP, FCRL5, FFAR2, FHL1, FLJ43681, FOLH1, FOSB,
FPR3, FZD6, G0S2, GALNT5, GBP3, GBP4, GBP5, GBP7, GCSAML, GP1BA, GSTM1, GSTM2, GSTM5, GUCY1B1, H4C15, H4C2, HCAR3, HCG27, HERC5, HERC6, HEXA-AS1, HLA-DOA, HNRNPA0, HTATSF1P2, IDO1,
IFI35, IFI44, IFI44L, IFI6, IFIH1, IFIT1, IFIT2, IFIT3, IFIT5, IFITM3, IGHA1, IGHD, IGHG4, IGKC, IGKV3-20, IGLON5, IL1RN, IL5RA, ITGB3, JAM3, JUN, KLF4, LAMP3, LAP3, LGALSL,
LHFPL2, LINC00189, LINC00528, LINC02915, LIPA, LIPH, LOC643549, LOC644172, LOC648987, LOX, LTBP1, LY6E, LY6G6C, MAFB, MAK, MB21D2, MEIS1, MIR15B, MIR221, MIR24-2, MIR26A2, MIR27A, MMRN1, MTLN, MX1,
MYADM, MYCT1, MYOF, NBPF6, NDUFB3, NECTIN2, NEXN, NFKBIA, NFKBIZ, NMI, NR4A2, OAS1, OAS2, OAS3, OR2L13, OR51I2, OTUD1, P2RY12, P2RY14, PARP12, PARP14, PARP9, PARVB, PAX5, PBX1,
PCDH9, PCDHA13, PCDHA5, PDCD1LG2, PDE3A, PDK4, PDLIM1, PDZK1IP1, PER1, PF4V1, PKHD1L1, PLAAT2, PMAIP1, POLR1D, PPDPF, PPP1R15A, PPT1, PRRG4, PRSS40A, PRTFDC1, PSTPIP2, PTGER4, PTGS1, RAB27B, RASGRP3,
RBM43, RBPMS2, RFX2, RGS1, RGS6, RIGI, RIPK2, RNASE2, RNASE3, RPL3L, RPS26, RSAD2, S100P, SAMD9L, SELP, SERPINE2, SERPING1, SGK1, SH3BGRL2, SHISA4, SIDT2, SLC14A1, SLC18B1, SLC31A1, SLC44A4,
SLC50A1, SMOX, SNORD102, SNORD25, SPATS2L, SPP1, SPX, SSTR5-AS1, TAFA2, TAGAP, TBC1D3F, TCF19, TEK, TLR7, TMEM164, TMEM176A, TMEM176B, TMEM63C, TNFAIP6, TNFSF13B, TNFSF4, TOB1, TREML1, TRIB1, TRIM22,
TSPAN2, TSPAN33, TSPAN5, TSPAN7, UQCRB, USP18, USP41P, USP53, VEPH1, XAF1, ZCCHC2, ZFP36, ZNF503-AS2
